Organism: Mus musculus
Source: Enrichr library Gene Perturbations from GEO
Set type: genes differentially expressed after knockdown, knockout, mutation or overexpression of the named gene
Resource: http://www.ncbi.nlm.nih.gov/geo/

Up-regulated or higher (313):
Tspo, Cxcl11, Dhx58, Ppa1, Ly6c1, Eif3g, Eif6, Tgm2, Nars1, Bst2, Ran, Samhd1, Gm3150, Slfn4, Isg20, Swap70, Timm10, Ccl3, Mt1, Tgtp1, Naa20, Fbl, Chmp4b, Rsl24d1, Fscn1,
C1qbp, Oasl1, Ifit2, Nmi, Ehd1, U2af1, Irgm1, Tubb6, Banf1, Rnf19b, Cd274, Gm13889, Pnp2, Ddx39a, Ccl5, Psmb4, Bcl2a1d, Cd83, Ppan, Lgals3bp, Egln2, Marco, Gbp2, Ifih1, Gars1,
Oasl2, Iscu, Fus, H2-T23, Psma7, Procr, Cxcl9, Eef1e1, Fpr2, Myc, Hpx, Tomm40, Tmem243, Stat3, Chchd4, Eif3b, Hp, Parp12, Ldha, Oas1a, Ifi27l2a, Slc3a2, Ifi209, Cd44, Ccl4,
Ifit3, Slc15a3, Hmga1b, Jun, Oas3, Gadd45b, Csf3, Ifi205, Birc3, Atrip, Usp18, Eif5a, Psma2, Il1rn, Ddx24, Srm, Fcgr4, Eif4a1, Hck, Plac8, Erh, Srgn, Ifi35, Mif, Mybbp1a,
Srsf2, Helz2, Ccl12, Ifi211, Slfn1, Erdr1x, Mt2, Il2rg, Tomm20, Dusp2, Icam1, Batf, Csrp1, Psme2, H2-K1, Cdkn1a, Acod1, Timm23, Psmb10, Hint1, Cycs, Errfi1, Ccl2, AW112010, 3930401B19Rik,
Hsp90ab1, Daxx, Gbp3, Col4a1, Marcksl1, Hax1, Sqstm1, Tomm5, Stat1, Cxcl10, Bcl3, Txn1, Lcn2, Lilrb4a, Prdx6, Ifi44, Ptma, Mndal, Marcks, E430024C06RIK, Pnp, Basp1, Parp9, Isg15, Mmp13,
Il6, Serpina3n, LOC100504949, Pim1, Ogfr, Il18, Rap1b, Shisa5, Rhob, Cd40, Tapbp, Socs3, Irf8, Pml, Marchf5, Rbm3, Gm8096, Rps27l, Psmb8, Gm13430, Saa3, B2m, Mrto4, Col4a2, Fcer1g,
Ctps1, Eif1, Trafd1, Irf7, Ybx3, Slfn2, Junb, Psmb7, Nop56, Anp32b, Fabp5, Slc7a5, Sdc4, Arid5a, Aprt, Nfkbia, Eif3c, Ms4a4c, Rcc2, Cnn3, Ifi47, Tnfaip2, Parp14, Ccr7, C2,
Rrp9, Ms4a6d, Ly6a, Tnfaip3, Nucleolin, Plec, Ebi3, Rsad2, Nop10, Igtp, Wars1, Akap12, Gzma, Psme1, Irf1, Cxcl1, 1200016E24RIK, Zbp1, Litaf, Cytip, Gm3579, Il4i1b, Apex1, Oas2, Mx1,
Cxcl5, Aars1, Gbp2b, Eif4a3, GM3601, H2az1, Hbb-b1, Phgdh, Saa1, Nme2, Nhp2, Plscr1, Zfp36, LOC100044627, Clic4, Gar1, Srsf5, Snu13, Sod2, Shmt2, Il1b, Selenow, Wdr74, Ranbp1, Tnip1,
Glipr2, Atad3a, Upp1, Sf3b3, 1200015M12Rik, Gbp7, Nfkbiz, Il33, Rrs1, Nsun2, Atf3, Hk2, Cebpb, H2-L, Tpst1, Sdhaf1, St6galnac4, Iigp1, Rela, Dusp1, Serpine1, Ubald2, Ubd, Ifitm2, Ptpn1,
Odc1, Myd88, Ifitm3, Larp1, Rnf149, Ifit1, Atf4, Trim30a, Cybb, Hif1a, Actb, Rtp4, Cxcl13, Gzmb, Ifrd1, Cd14, Prmt1, Rgs1, Psmb9, Tnfrsf4, H3f3b, Socs1, Snrpb, Ifi30, Lgals9,
Ccrl2, Cstb, Syngr2, Cxcl2, Pcbp1, Timp1, Ccnd2, Ifitm1, Dusp16, Nfkbib, Fth1, Hnrnpd, Serpina3g

Down-regulated or lower (287):
Fxyd5, Klf2, Txndc5, Prss2, Rpl14, Igkv8-30, Ppp1r18, Arhgef18, Rpl17-ps10, Itgb2, Oaz1, Tyrobp, Hexb, Csf1r, Ndufa13, Apoe, Saraf, Laptm5, Tgfbi, Ero1a, Reg1, Rps26, Rrm2, Rac2, Ubac1,
Tuba4a, Pld4, Arhgap45, LOC100503721, Tnfrsf13c, Psap, Gpx4, Cox7a2l, Lbr, Tsc22d1, Lst1, Trav9d-3, H3f5, Ppib, Dgkz, Glipr1, H2-Ab1, Alox5ap, Cd24a, Rnase1, Ctrb1, Rpl7, Gm6788, Itgb7, Rhd,
Ywhab, Slc40a1, Rpl26, Ccl21a, Mfge8, Arpc3, Evi2b, Selenop, Blvrb, Thy1, Fermt3, H4c3, Akna, Itm2b, Ctsb, Jchain, Pcna, Ctse, Prdx2, Rsrp1, Flna, Cd52, Ube2c, Emp3, Hebp1,
Gstp1, Arpc2, Arhgdib, Amy2a4, Mup7, Tuba1b, Calr, Tmem14c, Hexa, Rpl4, Ctsd, Smim14, Add3, Rps19, LOC665506, Eef1a1, Cpb1, P4hb, Rps6-ps4, Rps4x, Hmbs, Rnf130, Abhd17a, LOC433053, Atp5pd,
Dynlt1a, St6gal1, Mylip, Taldo1, Ighm, Gimap3, Snx3, Ctsa, Oaz1-ps, H2ac23, Igkv6-23, Igh-VJ558, Ndufb11, Mbnl1, Ltb, Cnn2, Cd79a, Crip1, Bgn, Cd79b, Txnip, Eef2, Plbd1, Uqcrh, H3f3a,
Rpa1, Rcsd1, S100a9, Alb, Tmem176b, Gdpd2, Ca1, Slbp, Rabac1, Ucp2, Cd74, Eif4a2, Lyz1, Btg2, Ahsp, Slc4a1, H2az2, Ppp1cc, Lamp1, Klf1, Lyz2, Myl6, Cd3d, Lck, Myl12b,
Csk, Ptpn18, Cela3b, Sdf2, Rasa3, Tmsb4x, Coch, Plvap, Sipa1, Hmox1, Stk17b, Ncf4, Arhgef1, Bnip3l, Cst3, Rnf167, Paip2, Eno1b, Rpl5, Prss3b, Trf, Spib, Fcna, Ctsc, Ephx1,
Cr2, H2bc13, BC017643, Ddit4, Cd81, Ppm1m, Gdi2, Gpi1, Hmgb1, Clps, Oat, Eif3f, H2-DMa, Pld3, Etfb, Sash3, Cyb5a, Igfbp4, Cela1, C1qa, Plcg2, Ighg3, Gnai2, Elovl5, Mki67,
Rpl39, H2-DMb1, Cel, Morf4l1-ps1, Stab2, Blk, Rpl27a, LOC381765, H2-Ob, Aqp1, Tmcc2, Pnlip, Il16, Tma7, Rpl3, Cd5l, Ighg2b, BC094435, Zg16, Ppp1ca, Sh3bgrl3, Lmo2, H2-Eb1, Gm5526, Pnliprp1,
Gm12481, Gpx1, Dgka, Rpl28, Ighg, Ech1, Ca2, Calm2, Mknk2, Ankrd44, Tprg1l, Limd2, C1qc, Dynll1, Creg1, Gltp, Rps3a1, Stk10, Hemgn, Dnajb1, Higd2a, Mcl1, Gm2a, Hmgb2, Dnaja1,
Tsc22d3, Gnb2, Gga2, Rnf181, Add1, Cpa1, Ctrl, Slc25a37, Rps27a, Adcy7, Vcam1, Tcf21, Cxcr4, Cxcl12, Cd19, Lgals1, Man2b1, Neat1, Ftl1, Tent5c, Try5, Ypel3, H2-Aa, Stk38, Coro1a,
Tubb5, Wasf2, Cd37, Clk1, Cela2a, Cox6a1, Hvcn1, Hsph1, Adgre5, Ctsh, Crip2, Iglv1

Gene list: Dusp1 KO mouse GSE3565 sample 802
Study: GSE3565
